NCBP1
Homo sapiens, Harmonizome dataset LINCS L1000 CMAP CRISPR Knockout Consensus Signatures

nuclear cap binding protein subunit 1, 80kDa. The product of this gene is a component of the nuclear cap-binding protein complex (CBC), which binds to the monomethylated 5' cap of nascent pre-mRNA in the nucleoplasm. The encoded protein promotes high-affinity mRNA-cap binding and associates with the CTD of RNA polymerase II. The CBC promotes pre-mRNA splicing, 3'-end processing, RNA nuclear export, and nonsense-mediated mRNA decay. [provided by RefSeq, Jul 2008] (NCBI Entrez Gene Database, 4686)

Link: https://ncbi.nlm.nih.gov/gene/4686
Set type: gene perturbation
Association: gene-gene associations by differential expression of gene A following perturbation of gene B
Measurement: gene expression by L1000 assay

Increased expression (249):
H2AC6, H2BC12, H2BC5, H2BC21, H1-2, PLK2, XIC, H2BC9, CX3CR1, NEAT1, ENC1, GPM6B, RRS1, DHRS2, BRD2, SPIN1, WT1, PDZK1IP1, H2AC8, IRX5, AZGP1, CHI3L1, KRT23, VTCN1, EGR1,
BMP4, ITPRID2, SERPINE2, EIF5A, OGT, ARHGAP29, RHOBTB3, ERBB4, SLC2A3, CCNA1, KLK10, KLK5, SORL1, FOLR1, GPRC5B, HOXD1, VAMP1, PXDN, CRYAB, GAB2, TFPI2, AZU1, PUF60, TCTA, RAP2A,
CLEC11A, PLAAT3, METRN, SPON1, TMEM87A, KRAS, ELOC, CHAC1, MSN, ARHGDIB, ALDH3B2, CHD1, HMOX1, SLPI, SHB, CFB, ZNF91, MMP7, IER2, TPD52, IER5, DOCK9, COL9A3, TFAM, HEATR1,
ELANE, RPS27L, CGA, RAB14, KRT17, ARGLU1, YAP1, RTN2, PTPRZ1, RAP2B, CHORDC1, MFAP3L, SC5D, SMAD7, SLC35D1, LAMP5, ALOX15B, SCRIB, CP, HP, EFNB2, GATAD2A, CRABP2, STIP1, H2AC14,
KAZN, RYBP, PAK1, CALB1, LUC7L3, WWC1, LYPD1, PELI1, FLRT3, OLFML2A, MRPS30, PDP1, TFAP2C, EIF6, FNDC3B, DIAPH1, KLK7, SLC34A2, SLTM, MED17, FST, TSC22D2, TUBA4A, ACSL3, MYC,
SCG5, KLK6, HSPA6, ENY2, KRT14, THBS1, NOP2, KDM5A, NR4A2, FAM13B, SLC30A1, MPPED2, WASL, SSBP2, ANKRD11, CDC50A, SLC38A1, STK26, AUTS2, ZFAND5, HSPA1A, RNF103, FRS2, SOX10, ING3,
BYSL, CDKN1A, UBE2H, PIP, NEFH, COL4A5, WDR43, SOX4, CCND3, PKP2, SLC1A3, COL11A1, SNRNP70, PRKCB, ST6GALNAC5, BIK, CREBZF, ALDH1A3, DUSP6, MCL1, ESR1, EIF4H, DNAJB6, CEBPB, CAVIN1,
KPNA2, CSRP1, CKS2, SCGB2A2, RNMT, MTF2, ATAD2, SQSTM1, TENT5A, PPFIBP1, ZNF22, ALAS1, PDZD2, TMEM259, TARP, RBM25, TIMP1, TNFRSF10B, U2AF1, NECAP1, IGF1R, NXF1, PRPF3, AMOTL2, OGA,
RUNX1, NECTIN3, SCGB1D2, CALCA, PTP4A3, SFPQ, PRP4K, NAP1L2, ETNPPL, MZB1, ZC3H15, ZNF711, SLC75A1, PFKFB3, MCM2, TNFRSF12A, GPR37, LUC7L2, PSMD5, TNIK, GAL, AVIL, HNRNPAB, CTSG, KDM6A,
HMGCS1, CITED2, LAPTM4B, GFOD1, SERPINA3, C21orf91, MSL1, RABGGTB, DNAJB2, RSRC2, ARMC1, PPP2R2A, PRPF40A, ESF1, CITED1, DYRK1A, CADM1, NOLC1, TMEM70, PNN, PLEKHM1, RNF167, STAT3, HSPA5

Decreased expression (249):
TFF3, KRT13, FHL1, ADH1B, MAOA, NIPSNAP1, TFF1, ALDH1A1, RPS4Y1, LXN, FBLN1, SRPX, HOPX, DERA, C14orf132, ADIRF, CXCL12, COLEC12, RNASE6, JPT2, SERPINB6, EFEMP1, DLK1, TPPP3, MAGEA3,
PHYH, ECI2, FABP4, CEACAM5, ADAMDEC1, LPAR1, SERPINF1, MT1M, MLF1, DYNLT1, NT5E, CHEK2, FGFR3, PCGF2, AKR7A2, BACE2, MAB21L2, CTSS, CD36, ZNF185, TFPI, TST, IGFBP5, CAMK2N1, PLA2G2A,
HBB, RBM47, DUSP22, CLEC3B, ACOT9, SKIC8, TSPAN4, CD52, IL1R2, SPARC, EIF1AY, TP53I3, IFT27, ANPEP, LGALS13, ADH1C, ADK, RGS10, IL1RN, PCOLCE2, RBM3, GOLM1, PPP3CA, CEP68, IRF8,
OPN3, P2RY14, CDK19, CLCA4, CES1, AARS1, PCCA, SUCLG2, ARL3, COX7A1, SLC35A1, MSRB2, FXYD3, ME2, IL1R1, DES, IMPDH2, CBY1, COL15A1, NT5DC2, ALDH3A2, MOXD1, CXCL14, GSDMB, GALC,
GALNT12, ACSF2, CSTA, PLGRKT, CRNN, PIP5K1B, PPA2, C1orf54, IGFBP4, ROBO1, PRDX4, PCK2, SDC2, CETN2, PPARG, C1S, NEBL, CRYL1, FSTL1, PRIM1, LTA4H, LY6D, PAPSS2, PCOLCE, SRGN,
WASHC3, S100A14, KLF4, MME, APOLD1, SPOCK1, HSBP1, LRBA, LY96, ASPN, AOC3, SPINK5, BBOF1, PARVB, CPQ, MS4A4A, LTBP1, RAB25, PLTP, MS4A1, ESD, NUP37, PCYOX1L, CD86, CCL19,
RHCG, TBPL1, MUC5AC, GREM1, PBLD, WASHC4, AGTR1, AGA, TMED10, CD1C, ALDH3A1, PFDN5, PCK1, RAB13, TIMELESS, EFHC1, GPX3, POLE2, EEF1A2, DNASE1L3, TMEM231, TSPAN8, BDH2, HSD11B2, PRSS3,
UBL3, EIF4EBP1, IRF6, DECR1, SMAGP, DCTN2, IFT52, MYH11, ITGAE, PDE6D, PRRX1, SKAP2, EHBP1, HSD17B4, AGR2, NDN, TACC2, GNG11, THYN1, ENPP2, TXNIP, SAMM50, ERLIN2, HADHA, SELENOW,
AOX1, CCL21, MYCL, KDM5D, HLA-DMB, PAMR1, FCER1A, CA12, TSPAN7, PGD, FCGBP, RUVBL1, ATRAID, PSMB3, HTATIP2, PSCA, PDK4, ICA1, NUPR1, ETFB, VPS45, MRTFB, CD302, ZSCAN18, ADAT1,
MPST, TM7SF2, COG5, ADGRL4, RARRES1, ARFGAP3, PLPP3, CD93, CEL, CCL15, MUC13, CRTAP, CFDP1, PPIC, F5, NUCB2, FUCA1, RAMP1, PRAME, MFAP5, MUC5B, LY86, CREBL2, DCN
